# Etanercept DB00005 human GSE36177 sample 2596

Organism: Homo sapiens
Source: Enrichr library Drug Perturbations from GEO
Set type: genes differentially expressed after treatment with a drug or compound
Resource: http://www.ncbi.nlm.nih.gov/geo/

Up-regulated or higher (377):
ABHD18, ABLIM3, ACKR1, AHSP, AK3, AKAP19, ALAS2, ALOX12, ANAPC16, ANGEL2, ANKDD1A, ANKRD9, AP5B1, APBB3, AQP10, ARL17A, ARRDC5, ATG12, ATP2B1-AS1, ATP6V0A2, BAZ2B, BBLN, BCL2L1, BEX2, BFAR,
BIN3, BLVRB, BORCS7, BSG, C12orf57, C19orf33, C8orf44, CA1, CA5B, CABP5, CAMK2N1, CAMP, CAPN15, CARM1, CASTOR3P, CAVIN2, CBS, CBX7, CCDC14, CCDC167, CCL23, CD24, CD37, CD52, CDC14B,
CDC34, CEBPE, CENATAC, CENPT, CENPV, CFAP161, CFAP95, CHD9, CHST12, CHURC1, CISD1, CLC, CLDN5, CLEC2B, CLEC7A, CMTM5, CNFN, CNTNAP2, COL9A2, COX7B, CPA5, CPNE5, CRAT, CRIP2, CRIPAK,
CTDSPL, CUL9, CXCL8, CYB5D1, CYSTM1, DAPK3, DCAF12, DENND4C, DENND5B, DGKQ, DMAC1, DMTN, DNAJA4, DNAJB9, DPCD, DPM2, DRC2, DUSP19, EBLN2, EBPL, EIF2AK1, ELOF1, ENSA, EPB42, EPHX2,
EPM2AIP1, ESPN, EVI5, FAM217B, FAM222B, FAU, FCAR, FFAR2, FIS1, FKBP14, FKBP8, GALNT4, GATA1, GATAD2B, GCAT, GEMIN6, GFI1B, GFOD1, GFUS, GLI4, GMPR, GNG11, GOLGB1, GPR146, GPX1,
GRINA, GSTM1, GSTM2, GSTM3, GTF2H4, GUK1, GYPB, GYPE, GZMK, GZMM, HAGH, HBD, HBG1, HBG2, HBM, HBQ1, HEBP1, HINT1, HLA-DQB1, HLA-DRB4, HMBS, HRK, HYPK, IDUA, IFI27,
IFIT1B, IGHMBP2, IL2RG, INO80E, INPP5E, ITCH-IT1, ITGA2B, ITGB3BP, KCTD13, KIFC2, KLC3, KLF1, KLHL27, KLHL3, KLRB1, KMT2A, KRT1, KRT72, LAX1, LCN2, LDOC1, LINC00938, LOC100505715, LOC101928370, LOC153684,
LOC283070, LOC286437, LONP2, LRRC46, LTC4S, LY96, MAGT1, MAK, MAP2K7, MAP3K1, MAPK8IP3, MBOAT2, MBTD1, MCOLN2, MCUR1, MFSD11, MIAT, MIMS2, MIR124-1HG, MKRN1, MPC2, MPHOSPH8, MPL, MPP1, MRPL2,
MRPS10, MTHFR, MTURN, MYB, MYL4, MYL9, MYOM1, NAA38, NAB1, NBL1, NELL2, NFIX, NFXL1, NKX2-8, NKX3-1, NMRK1, NRGN, NUP43, NXNL1, ODAD4, OGFRL1, OLIG1, OLIG2, OPTN, OR2W3,
OR7G2, OSBP2, PAFAH2, PASK, PCNP, PCNX2, PDZK1IP1, PFDN5, PGGHG, PGM2L1, PHOSPHO1, PIGB, PIN4P1, PITHD1, PLCH2, PLCXD1, PLEK2, PNMA1, PNMA3, PNPLA2, PPDPF, PPM1K, PPME1, PPOX, PPP2R5B,
PROK2, PROM1, PRSS33, PTGDR2, PTMS, PYROXD2, RAB29, RAB2B, RAB3IL1, RANBP10, RAP1GAP, RBIS, RBM38, RBPMS2, RDH13, RGCC, RHD, RHOBTB3, RIPOR3, RNASE2, RNASE3, RNF123, RNF167, RNF170, RNF43,
ROGDI, RPL14, RPL27, RPL31, RPL34, RPL39, RPL9, RPS15A, RPS18, RPS23, RPS27L, RPS3A, RSL24D1, RTL10, RUNDC3A, SAMD14, SCGB1C1, SCGB3A1, SEC14L4, SELENBP1, SFXN1, SH3BGRL2, SH3PXD2A, SHARPIN, SHISAL2A,
SIRAL2, SLC29A1, SLC46A3, SLC4A1, SLC5A8, SLC6A16, SLIRP, SLPI, SMIM24, SNCA, SNORA70, SNORD14A, SNX29, SPATA20, SPNS3, SPSB2, SRXN1, SSBP3, SSTR2, ST3GAL4, ST6GALNAC4, STRADB, SWSAP1, SYTL4, TCEAL2,
TENT5C, TESC, TEX30, TFF3, THBS4, TIPARP, TM7SF3, TMA7, TMCC2, TMEM107, TMEM134, TMEM156, TMEM204, TMEM238, TMEM256, TMEM50B, TMEM63A, TMEM86B, TMOD1, TMPRSS9, TP53RK, TPGS2, TRAK2, TRAPPC5, TRIM10,
TRIM46, TRMT13, TRPM6, TSPAN9, TUBGCP4, UBALD1, UBE2B, UBXN6, VCF1, WASH7P, XK, YIPF6, ZBTB20, ZC2HC1A, ZC3H12A, ZNF260, ZNF264, ZNF324, ZNF329, ZNF444, ZNF529, ZNF763, ZNF785, ZNF791, ZNF827,
ZNF83, ZYG11B

Down-regulated or lower (223):
ADAP1, ADAP2, ADISSP, ADPRS, AKR7A2, ALDH1A1, ALDH2, ANG, ANPEP, ANXA5, AOAH, ARHGDIB, ARPC3, ASB10, ASGR1, ATIC, ATP6AP1, ATP6V1E1, BCKDHA, BECN1, BRAT1, C1orf162, C1QB, CALHM2, CALM3,
CCZ1B, CD14, CD163, CD1D, CD300C, CD300LF, CD55, CD7, CD86, CEBPB, CFD, CLDN23, CLEC4F, COPS7A, CPEB4, CPVL, CRISPLD2, CSF1R, CST3, CTNNA1, CTSB, CTSD, CTSH, CTSL, CTSW,
CTSZ, CYBA, CYBB, CYP27A1, DBNL, DCAF1, DDX17, DEFA1, DENND6B, DHRS4, DHRS4L2, DLG4, DNAJA1, DPYSL2, EEF2, EIF3I, EMILIN2, ENO1, EPB41L3, EPSTI1, EXT1, FAM170B, FBP1, FCER1G, FCN1,
FGD2, FGL2, FOLR3, FZD2, GALK1, GALNT15, GAPDH, GASK1B, GIMAP8, GNS, GPBAR1, GRAMD4, GSDMD, GSK3B, GSTP1, GZMB, HAVCR2, HCLS1, HEXB, HLA-A, HLA-DMA, HLA-DMB, HLA-DRA, HLA-DRB1, HLA-DRB5,
HLA-DRB6, HLA-H, HNRNPD, HNRNPR, HOXB1, HSP90B1, HSPA1B, IDH2, IFI30, IFIT2, IFNGR1, IL18RAP, IRF1, IRF2BPL, IRF9, JUP, KIAA0513, KIR2DL1, KIR2DL4, KIR3DL1, KYNU, LAIR2, LAP3, LCP1, LGALS2,
LILRA2, LIPA, LOC100506159, LRG1, LRP3, LRRC25, LYPD2, LYZ, M6PR, MAFB, MAPRE1, MARCO, MEFV, MGST2, MNDA, MORF4L2, MRFAP1, MRPL21, MS4A6A, MS4A7, MSN, MTMR11, NAPRT, NCKAP1L, NDN,
NPC2, NUCLEOLIN, OAF, OSBPL5, PDK4, PDXK, PEA15, PEPD, PGK1, PID1, PLA2G7, PLAAT3, PLBD1, PLOD1, PLOD3, PLXDC2, POLR2B, PRELID1, PRF1, PRRC2A, PSAP, PSMB10, PSMB3, PSMB6, PSMC5,
PSME2, PTGDS, RAB20, RAD21, RCC2, RIN2, RNASET2, RPL3L, RPN1, RRP7A, RRP8, S1PR5, SCIMP, SCPEP1, SFMBT2, SH3PXD2B, SH3TC1, SHTN1, SLC15A3, SLC43A2, SLC7A6OS, SMAP2, SPATA13, SPRYD3, SRFBP1,
STIP1, STPG3, STYXL1, TAPBPL, TGFBI, TGFBRAP1, TIAM1, TKT, TMEM205, TMEM51, TNFRSF1B, TNS3, TPP1, TSPYL6, TUBB, TUT7, TYMP, TYROBP, UBN2, UGGT1, VIM, WARS1, ZFAND5

Study: GSE36177
